# K562 G007-LK 100NM 24H

Organism: Homo sapiens
Source: Enrichr library Sciplex Drug Perturbation Signatures 2025
Set type: genes differentially expressed after treatment with a drug or compound
Resource: https://jaspar.elixir.no/

Up-regulated or higher (499):
TAGLN2, TRIM28, ZNF146, KIAA0319L, CILP, ORC5, BMPR2, BCAT1, RPL37A, PA2G4, YIF1B, RRP12, USP14, HDAC1, MBD5, ABCC4, JAK2, SORT1, N4BP2, ZZEF1, KDM4B, RELN, USP6NL, ARHGAP18, TARBP1,
KIAA0232, PIP4K2A, PHACTR4, PIGL, UPF2, TBL1X, MSI2, URM1, ZNF429, TCOF1, GRB10, WT1, PHLPP1, FGD6, SUGP2, LRP10, BAZ1B, GMDS, MPG, MPP2, CEBPZ, TCF12, DDX56, ANKRD27, MGAT5,
CCT5, FCHSD2, CSNK1D, RRP36, ITCH, CELF2, ALDH1A2, SURF4, H2AC6, UBE2N, SMAP2, CRELD1, LIMD1, EEF2, R3HDM1, IL10RB, ANKRD13C, SH2B3, TRRAP, PHB2, CHST11, PFKFB4, RBM15, TPGS1, MORF4L1,
HECTD1, CRKL, SMYD4, SLC6A4, FYB1, TFAM, BABAM2, KLF6, TTC27, SKA2, FER, U2SURP, HIBADH, NUP88, DCUN1D1, RPL32, LRPPRC, ZNF644, PHIP, SS18L2, TTK, ZNF586, GAB2, QTMAN, SSNA1,
ADGRB3, ACYP2, LRP8, MYO1F, ACTG1, MOGAT1, PCDHB16, PAK1IP1, LIN9, TFRC, THRB, PARD6B, DOCK11, SLC25A13, PRSS2, FYN, YTHDF3, CSNK1G2, EHBP1, CUL2, TMEM267, TTC17, EXOC6, ATP5F1B, AMMECR1,
CPPED1, UGCG, GAPDH, TRAPPC8, ITFG1, MTDH, EZH2, PHRF1, PKN2, ZBTB43, CEP290, NDUFA12, SLC25A17, SPNS1, ACTN4, RPL34, ADD1, CDC42, RPL7L1, FOCAD, MEF2C, TTBK2, MAPRE3, AFF4, MINDY3,
NCOR2, CSPP1, SPPL2A, NAV1, MSL2, SCAF1, ARFGAP3, GMPR, SNTB2, ARIH1, IQGAP2, POM121, WDR4, ATF5, SIK3, PHGDH, PDXDC1, EMC3, PEX26, PTBP3, TAOK1, CDC42SE1, XPO7, ARHGAP24, POLE,
YTHDF2, ATP11B, REV3L, SH3BP5, AK1, COP1, PPP1R12B, LCOR, CDC45, TIMP1, STXBP5, USP47, CSDE1, CHCHD3, SPG11, ZFR, UBXN7, CDK6, ASH1L, ZNF609, PHC3, CLCN3, H2AZ2, WASL, SSX2IP,
TANK, AARS1, RASA2, FLT1, CYB5B, TRAPPC6B, KAT6B, RHBDD3, MON2, CANX, DENND1A, LMBR1, BMPR1A, TAMM41, CDKAL1, D2HGDH, ST3GAL3, UFD1, MINDY2, POFUT3, IGF2BP3, PLEKHM2, RTN4, DNAJC1, PRKAR2B,
SYMPK, CAVIN1, UBR2, RPS17, TPI1, RPS6KB1, RBM33, STRN3, CCM2, ARL5A, PMEPA1, KATNIP, PIK3CA, LMAN1, SIK2, CFH, SMG1, ACSM3, HIRA, ZFC3H1, UQCC1, ANAPC1, EXO1, RBM6, TAFA2,
RBL1, ASTN2, XRN1, CDC42BPA, ADPGK, SARS2, PDZD2, TTL, RACK1, CHURC1, NAP1L1, HBS1L, CDK13, MARCHF3, SLC38A5, PLEC, ABI2, PEBP1, ITGB1, FARSB, WDR37, ABHD18, ATP11C, FBXO11, RAB11FIP1,
HAT1, SEPTIN6, ADCY8, IQCB1, CRPPA, ARHGEF2, SMARCB1, CNOT4, NUP155, OAZ2, PDLIM5, ALG8, KDM2A, KIF13A, THADA, GOLM2, ZNF217, ANTXR2, ZNF106, UBN1, TRA2A, RPS27, ROBO2, SH3BGRL, GSTP1,
RPN2, PSTPIP2, SND1, ERP29, PPP2R5E, BLTP3A, FBXL20, MSMO1, TMEM68, CHD4, ZNF394, ENSA, PCF11, PTEN, EEF2K, NUP153, LMNA, EPS15, RORA, SERPINB9, MCU, SMYD3, PDIA6, ELP3, SRRM1,
DGKD, SIN3A, APBA2, PRMT2, KRT18, ZNF367, G3BP2, LTBP1, RERE, TGFB1, SSR2, SLC7A11, PSMD4, GALNT15, PPP6C, ASXL2, PDS5A, FNBP1, LRRC40, HOMER1, PDIA3, EIF4G3, ATP5MK, THAP7, TXNRD2,
MYO3B, TP53RK, KEAP1, FNDC3B, TBC1D22A, DCTN5, PALB2, TET3, GTF2I, DMD, UBR5, RPS6KC1, IQGAP1, WWOX, PARVB, DCAF10, QPRT, MYO1D, ABCB10, GTF3C5, TUBA1B, RICTOR, TXNL4A, ZKSCAN1, NUFIP2,
ATM, MRPL14, AK8, YIPF2, TRPM7, SGMS1, TAF12, PUS7, TNPO2, CCAR1, RPL37, ARHGAP6, EIF4E, DNPEP, FN1, RINT1, RAB31, RPS5, SLC25A21, UGGT1, FAN1, E2F3, RBM10, SF3A3, CCT6A,
RNF157, CHD7, SMG9, H1-2, DNAJC6, MCF2L2, NEMP1, SHQ1, ENO1, MED15, ACAD9, NF1, HOOK2, GNS, ABCD3, PARP1, NDUFA10, KLHDC10, MRTFB, EIF3B, CENPP, PLOD3, NBEAL1, CCDC88A, TANGO6,
LDAH, RBMX, CCNI, MAPK1, CATSPER2, ARHGAP35, IMMP2L, PIK3CB, TENM1, TSEN2, DGKZ, SNRNP70, CMBL, GALNTL6, INTS6L, PKP4, NKAP, PARD3B, ROCK2, BMAL2, PEAK1, COG5, COX5A, ZC3HAV1, MBNL2,
NKTR, FTH1, PRDX1, CTNNB1, NDUFS1, TBC1D5, CASP2, HEMGN, UBE2Q2, CORO1C, NEBL, FOXP1, SCD, NOL4L, PKM, GNAS, TNFRSF10B, LUC7L, ZCCHC7, SPC25, STX8, DLGAP3, SNAPC3, ZFYVE9, MED13,
RUVBL2, AGO2, KPNA4, RPL30, MRPL13, CHPT1, LOC112694756, RPL28, DNAH14, BCR, SH3GLB1, CDK5RAP2, HMGXB4, CUX1, MED23, GNGT1, DNAJA3, NCAPD2, PPIB, SCG3, HERC2, KRT8, ANK3, EYA3

Down-regulated or lower (499):
ARHGAP11B, BIN3, KDM5B, PPIP5K2, TRIM14, MYO16, USP9X, AGAP1, RPS6KA5, CAPN7, COA1, VRK1, TAB2, UVRAG, EIF5B, DNAJC7, SRBD1, TMOD1, NT5C2, DNM2, ESYT2, SRGAP2, NALF1, BICRAL, AIG1,
RABGAP1L, RARS1, GDI2, FOXK1, VCL, MITF, SLCO2B1, KAT2B, FGF13, SEC16A, SERF2, CTDSPL2, MTCL2, FUCA2, RPS18, GUSB, UTP20, MVD, VPS13A, DENND5A, AHCYL1, SOS1, FASTKD1, ADD2, CUL4A,
ADIPOR2, DCTN4, FBH1, GAK, RAP1B, SET, TAPT1, SAMSN1, HNRNPU, UBTF, ECE1, TRMU, AMOTL1, ELL2, PTH2R, LIN54, CAPN2, SNX14, FLNB, NEK1, GSK3B, PLOD1, BRIP1, BRWD1, PRKCA,
ACSS2, NSD2, TRAPPC12, MPHOSPH9, LBR, MLXIP, HBE1, JARID2, GCC2, MICAL2, CENPF, PTCD3, POTEF, TRPS1, PIGK, HSP90AA1, WDR20, DIP2B, PTPRC, EIF1, GLUL, XPOT, URB2, DLGAP4, RBBP4,
LRP5, AP3D1, AP2B1, HSPG2, NAP1L4, FAM13B, CPED1, RPS16, PTPRA, KMT2E, XPO1, STAU1, GDNF, PACS1, NPLOC4, FBXO17, CEP152, PPP1R9B, LRBA, CWC22, RHOBTB3, VTI1A, RAI14, ATP6V0A2, GPATCH2L,
EXT2, MKI67, NEDD4L, WRN, FAF2, KHDC4, TAF15, PRPF40A, CASS4, UBE4B, UBAC2, GFOD1, BIRC6, AHCY, MIER1, SNX6, FLVCR1, PIBF1, UBE2L3, AUH, PHKB, RPL8, FUS, CAB39, CHCHD2,
CDH12, SUPT3H, PTPRR, CKAP5, ABHD3, ZFAND3, WAC, EDARADD, VAC14, MECP2, NUP98, TNPO1, HSPD1, PRKCSH, ATP9B, IPO7, BEND7, CDC25C, NFE2L2, BDP1, TOMM70, TELO2, ANK1, RPL27A, MBNL1,
RHAG, ATXN7L1, NR2C2, PTGES3, SERINC5, UBE4A, PDE3B, ADNP, MEIS2, ARHGAP12, DGCR2, TMEM41B, TRAK1, ARFGEF1, PIAS1, CRY1, ZNF148, ERGIC1, MTMR14, CLPTM1, RB1CC1, MACC1, SLC39A11, RPL15, NUP205,
EVL, CNTNAP2, USP25, CCDC57, NFIA, WSB1, TLN1, SF3B2, DHX36, OSBPL9, ZDHHC5, RNFT2, RAP1A, NFATC3, EXOC4, TLK2, MED13L, CFAP20DC, RAB8B, YWHAQ, TTC7B, MIB1, KHDRBS1, PDE7A, PPP1R12A,
TAF3, UBE2Z, CBX1, TAF2, SRSF10, SYAP1, SORBS1, ELOVL5, AGPAT5, DDI2, ZNF562, PDZD8, MYLIP, ANKRD12, QKI, PAXBP1, CEP57L1, FOXRED2, DHCR24, ORC3, SAFB, ASH2L, FRYL, YIPF6, VPS13D,
MCM4, ARHGAP21, TMEM120B, HMGCS1, BRD10, PTPN11, MAP3K20, SUPT16H, ASCC3, GALNT1, MUSK, SYNRG, RTF1, NEK7, RAD51B, UBE2E1, TPST2, PRKDC, CEP128, STT3B, SLC35F2, AFF1, SATB2, FAM117A, GALNT2,
ARHGEF11, STIL, COMMD10, NUMA1, MYO18B, B4GALT5, KMT2A, OGT, MORF4L2, GPC5, SENP5, GATAD2B, CELF1, PLA2G12A, ABHD5, RPS8, RYBP, PRKCB, COASY, BCL2L1, ATP11A, SPPL3, PPP2R2A, MYCBP2, DIAPH1,
YWHAE, FBXL13, MPZL1, RNF24, PLCL1, TBCA, GSE1, LRP12, SLMAP, TAF1D, VARS1, PTPN1, CSE1L, RSRP1, NT5DC2, GLMN, LIN28B, RPL18, FTL, C2CD2, SLC25A37, SELENOF, DMTF1, POLA1, SRPK1,
SPAG9, ACACA, FOXK2, TAC4, TUFM, SLC2A3, MTRFR, URB1, NCR3LG1, CCND3, PTPN7, IGF2BP2, UPF3B, KIF15, C2CD3, XRRA1, RDX, GATAD2A, ZEB2, GOLGA4, JAK1, KHSRP, MYADM, TCP1, NMRAL1,
GABRE, TMEM209, CTBP2, HNRNPC, WDR70, RPLP0, GALNT5, ZBTB35, AGPS, BACH2, HIPK2, PRNP, WDPCP, ANLN, ATXN2, INSIG1, STAT5A, AGO4, MIA3, TMEM131L, PGRMC2, DIS3L2, B2M, SAFB2, GATA2,
MFSD11, BAIAP2L1, ZNF800, RECQL, TNFRSF10A, MAST2, RBPJ, ANO10, LNPEP, MCPH1, PRKAA1, QARS1, AGL, CTDSPL, ABHD2, XPR1, MRPL20, MAML2, RC3H1, QSER1, RBM26, TMEM87A, YTHDC2, KIF1B, KNTC1,
TAF1, EEA1, ABL1, RPRD1A, NIPBL, ATAD2B, TYW1, EPB41L2, CAMKMT, SLC9A1, FLNA, DDX46, CD2AP, PARD3, JPT1, BPTF, SLC19A1, RPN1, RYR1, IDH2, TP53BP2, CBL, AHCYL2, BZW2, ZNF276,
OCIAD1, SSR1, MICU1, NDUFAF2, PPA2, CEP44, HMGA1, DCAF6, FHIT, CR1L, SHPRH, RANBP10, FAF1, ZMYND8, DIAPH3, CCNT1, PPARD, HP1BP3, FBXW11, RAB10, ECPAS, PRCC, TBL1XR1, NDC1, TOX4,
BMP2K, THOC2, RPLP2, RREB1, HDGF, NPR2, SLC20A2, SAMD4B, GNAQ, TSLIG1, EFTUD2, CPEB4, RPS20, PARP6, ZNF280B, CNOT1, CEP57, SETD5, NCALD, LYAR, STON2, SNAP29, HERC1, CDR2, NUMB,
TRIM37, RAB3GAP2, AGO3, PTK2, TUBB, PRRC2C, UBE2G1, CDCA2, CRADD, PABPC1, TRIM24, OLA1, ROCK1, MACF1, SLC11A2, PCM1, ARL15, SFT2D1, SENP6, POLR2J3, ZFPM2, NMU, RNF115, CAMK2G
